Organism: Mus musculus (genes given as human orthologs)
Source: ChEA3 benchmark signatures
Content: genes that go up after a single transcription factor is knocked out, knocked down or overexpressed (GEO study)

Genes (247):
ACP5, ACTRT2, ACYP2, ADD2, AGPAT4, AHNAK, AK4, ALAS2, ALG14, ANO1, ANXA2, ANXA4, ANXA5, ARHGDIG, ARHGEF25, ARL15, ARL6, ARV1, ASPN, ATP10D, ATP2B4, B3GALT2, B3GNT3, BBS12, BBS4,
BCL2L15, BLVRB, BNIP1, C1QTNF12, CAP2, CAPG, CAST, CCDC6, CDKN2C, CECR2, CELA1, CENPP, CENPS, CENPW, CHML, CHRAC1, CIRSR, CLEC4E, COPS7B, COQ3, COX8A, CRIP1, CRIP2, CRTAP, CTDP1,
CTNNAL1, DAAM1, DCBLD1, DCN, DDIT3, DDX41, DEPTOR, DFFB, DMTN, DPP4, DPP7, E2F2, ECM2, EID3, ETAA1, ETFBKMT, FADS1, FAH, FAM156A, FAM169A, FANCL, FCF1, FDX2, FGD6, GCSH,
GGH, GLIPR2, GNG3, GPN1, GPR101, GPR150, GPR52, GPSM2, GUCD1, H1-0, H3C7, H4C11, HAUS7, HEXD, HINT1, HOMER1, HOMER2, HTR2B, ICA1L, IFI30, IFNA2, IL36G, IMPDH2, ISG20, IST1,
ITGB3BP, KCNJ13, KDM5C, KDM6A, KLF8, KRTAP19-4, KRTCAP3, L1CAM, LACTB2, LILRA6, LMNA, MAP2K2, MARCHF8, MBOAT2, MC2R, ME1, MECP2, METTL21A, MGLL, MGST3, MIR505, MMP14, MRM2, MRPL46, MRPS35,
MSS51, MTX3, MYCBP, MYL7, MYO1D, NAT2, NDUFAF1, NECTIN2, NID1, NIPAL2, NQO1, NR1H5P, NRARP, OCIAD2, OMD, OTUD1, PAQR9, PBDC1, PDIA2, PFKP, PGM1, PHLDA1, PHLPP2, PHOSPHO2, PIP4K2C,
PIR, PKD2, PLEK2, PLP2, PRDX4, PRELID2, PRSS50, PTGR3, PTK2, PTRH2, PURG, RAB30, RAB3IP, RBMS1, RGCC, RMDN1, RMDN2, RMRP, RNF128, RNF25, RPP14, RPP40, RPS21, RRAGD, RXRA,
S100A10, S100A6, SBDS, SCARNA17, SDR39U1, SEPTIN10, SFRP2, SGCB, SIDT2, SLC18B1, SLC22A4, SLC25A38, SLC26A1, SLC38A5, SLC4A1, SLC52A3, SLC66A3, SLC67A2, SLC6A9, SLC7A3, SLC9A6, SLC9B2, SNORA21, SNORA41, SNORA65,
SNORD104, SNORD118, SNORD15B, SNORD35B, SNORD38A, SNORD42B, SNORD73B, SOWAHA, SP4, SPATA6, ST8SIA1, STARD6, SUN1, SVBP, SYCP1, SYT14, TAF4B, TBC1D12, TCEANC, TIGD2, TIMCC, TIMM22, TLR1, TMEFF1, TMEM144,
TMEM47, TMSB10, TNFRSF14, TOMM5, TRAPPC3L, TRDMT1, TRIAP1, TRMT10C, TRMT61B, TSPAN15, TSPAN8, TSPO2, TSTD2, USP49, USP51, UTP14A, VAMP7, VASN, VPS72, VSTM5, XIST, ZDHHC2

Experiment: KLF3 KO MOUSE GSE35592 CREEDSID GENE 2674 UP
